Set: Lama2 Deficiency mouse GSE12049 sample 622
Species: Mus musculus
Database: Enrichr library Gene Perturbations from GEO
Study: GSE12049
Set type: genes differentially expressed after knockdown, knockout, mutation or overexpression of the named gene
Resource: http://www.ncbi.nlm.nih.gov/geo/

Up-regulated or higher (301):
Rpl22 Morf4l1-ps1 Col8a1 Mcl1 LOC100503721 Serpinb1a Rbm3 Tnnt1 Atp6ap2 Crip1 Rpl5 Cilp Rps27rt Myl6 C1qb Gm13363 LOC100048552 Myl12a Mybpc1 Rpl19 H3f3b Rps16-ps2 Rpl18a Anxa5 Rpl26
Rpl10a Myh1 LOC100503055 Tnnt2 Eif3e Rps20 S100a4 Pmp22 BC094435 LHFP Csrp3 Rps4x Spp1 Rpl7 Rack1 Rpl27 Pf4 Nfe2l1 A130040M12Rik Atp2a2 Gm10269 Rpl17-ps10 S100a10 Lyz1 Tnni1
Mmp2 Gsn Ctxn3 Gm11847 Mpeg1 Morf4l2 Snx17 Atp1b4 Sln Myom1 Rbbp7 Gm10335 Rps8 Lgmn Rpl36 Apod Rps14 Apoe Des Cacng1 Rpl37rt Ppib LOC630855 Gm12508 Rpl37a
Fap Rps27a Eef1a1 Ahnak Tceal7 Meg3 Anxa1 Gdi2 Lmcd1 Rps28 Sat1 Dpt Rpl14 Peg3 Gm10709 Col6a3 Rpl34 Naca Ankrd2 Clk1 Ddx3x Ifitm3 Raph1 Flnc S100a9
Gpx3 Hnrnpk Col5a2 Akr1a1 Prg4 Ubc Rpl13a C1qc Ptma Ly6a Hnrnpu Rpl4 LOC100044627 Gm5805 Bgn Rps7 Tppp3 Rps17 Ctsl Ctss Tmem176b Rpl38 Rps15a Cd9 Rpl10
Cnn3 Egr1 Acta1 Myh6 Bnip3 Tsc22d1 Bag1 Serping1 Eef1b2 Pdk4 Rpl3 Ccdc80 Rps23 Chrna1 Rps6-ps4 Rps24 Rps15 Nrap Rps12 Map1lc3a Cmya5 Myoz2 Lrrc58 Uba52 Dcn
Ndrg2 Rpl18 Igfbp4 Rps21 Lmod2 Rpl6 Cd74 Myog H1f2 Lilrb4a 3930401B19Rik Rps9 Hexa Ccn2 Rpl21 Rpl35 Loxl1 Fbxo32 Rpl7a Rpl17-ps9 Rpl8 Hectd1 Lum Mknk2 Col3a1
Rpl13 Atp1a2 Igf2 Lox Igfbp3 S100a8 Mfap4 Snhg8 Ppm1b Lgals3 Rbp1 Aspn Smpx Myh7 Rplp2 Cfd Myom2 Ccl8 P4hb Hspb7 Ftl1 Mgp Mt1 Rpl23 Gm4354
Ankrd1 Tacc2 Retreg1 Hp Grn Myl4 Actn2 Rps11 Gm19579 Rpl27a Serpinb6a Rps26 GM3601 Gm16409 Mustn1 Cstb Npm1 Tmsb10 Ftl2-ps Thbs4 Retn Dazap2 Lgals1 Fstl1 Myl2
Eif4ebp1 Rpl28 Hmgn1 Timp1 C1qa GM19558 Mt2 Tnnc1 Rpl41 GM19420 Srsf5 Mfap5 Plagl1 Gm5526 Ifi205 Rps18-ps6 Nfkbia Tmbim1 H19 GM20253 2410006H16Rik Ppia Ifi27l2a Ero1a Tuba1b
Trim63 Trdn Myh3 Gm12191 Rnase4 S100a6 C4b Glul Fau F2r Actr3 Selenop Tuba1a Vim Klhl41 Rpl31-ps12 Ttn Rps3a1 Tyrobp Rps10 Myh8 Rpsa Rpl35a Emp1 Gm10268
Lamp2 Cdkn1a Cyp2e1 Casq2 Ifitm2 Erdr1x Plin4 Fhl1 Bex1 Hspb1 Rplp1 Postn Col1a2 Lamp1 Myh2 Rps29 Rpl23a Lyz2 1200015M12Rik Col6a1 Tmsb4x Depp1 Rpl9 Rpl36a Tceal9
Fn1

Down-regulated or lower (299):
Tpi1, H4c3, Snrnp27, Pvalb, Pdlim7, Eef1a2, Ndufc2, Fasn, Tma7, Ndufs7, Pkm, Adss1, Agpat2, Stac3, Park7, Dusp1, Pfkm, Lmod3, Smco1, Polr2k, Ndufb10, Gm3150, Atp5f1c, Tnnt3, Gpt2,
Ndufs6, Ddit4l, Txnip, Fxyd1, Akr1b1, Tmem126a, H2bc4, Tob1, Ndufs5, Fdx1, Ndufb6, Cyc1, Atp5po, Timm23, Ckmt2, Smtnl2, Slc25a4, Coxfa4, Malsu1, Phka1, Agl, Prnp, Eno3, Mrpl42, Ndufs3,
Atp2a1, Tmem70, Prdx3, Cox6b1, Ndufb3, Ndufb2, Micos10, Amd1, Sgk1, Acot13, Ccng1, Isca1, Ndufa1, Aimp2, Chchd2, Polr2l, Thrsp, Ndufa9, Trappc2b, Atp5f1d, Idh3a, Hacd1, Rtn2, Etfa, Mpc2,
Timm8b, Phkg1, Hadh, Myoz1, Prxl2b, Gmpr, Mdh1, Slc25a3, Ndufa3, Ampd1, Gng5, Fitm1, Cox4i1, Atp5pf, Tmod1, Atl2, Atp5pb, Nexn, Cdc34, Usp2, Cs, Atp5mc3, Tcea3, Ndufc1, Cacna1s,
Ndufa12, Ca3, Suclg1, Mlf1, Hspb6, Atp5f1a, Gm9790, Fabp3, Myl9, Plaat3, Krtap8-1, Sypl1, Ndufa13, Cbfb, Ccdc142, Mb, Immp1l, Phyh, Uqcrb, Pgam2, Slc25a11, Myl1, Aldoa, Ppp1r27, Atp5me,
Actn3, Mylpf, Mdh2, Mtln, Mrps21, Mrln, Cox5a, Prkag3, Actc1, H3f5, Gpd2, Tuba4a, Atp5f1b, Aqp1, Bsg, Pdhb, Sod2, Laptm4a, Fos, Mrps28, Ndufs8, Vdac1, Got1, Ube2d1, Scd1,
Tcap, Uqcr10, Ankrd23, Ndufs1, Ndufa7, Hadhb, Pttg1, Sh3bgr, Pygm, Mrpl23, Cidea, Phkb, Higd2a, Tecr, Dlat, Mybph, Ndufb4, Lgalsl, Igfbp5, Oaz1-ps, Carnmt1, Ak1, Acly, Tspan3, Nme2,
Ldha, Mup7, Mpc1, Pigp, Capza2, Dbp, Mgst3, Atp5pd, Cycs, Vdac3, Smox, Trim54, Cmbl, Srpra, Dnajc15, Myh4, Me1, Ndufa11, Tuba8, Ndufb5, Ndufv3, Eif4a2, Scn4b, Chchd1, Slc37a4,
Gapdh, Ybx3, Gstp1, Gyg1, Mybpc2, Pgm2, 2310040G24Rik, Uqcrfs1, Tkt, Csnk2b, Paip2, Uqcc6, Cox7a1, Psmd6, Cox5b, Atp5f1e, Acyp2, Hbb-b1, Pfn2, Ndufb8, Uqcrc1, Vdac2, Atp5mf, Ndufa10, Actb,
Ndufa8, Ckm, Gm4076, Iscu, Nr4a1, Ghr, Kdg4, Gstm5, Cox7a2, Tmod4, Itm2a, Fth1, Atp5mk, Ndufab1, Csde1, Rps27l, Tmem109, Uqcr11, Dhrs7c, Cox8b, Coq9, Smarcd3, Ndufb11, Aamdc, Pkia,
Hikeshi, Apoo, Sar1b, Ndufb9, Atp5mc1, Vbp1, Sdhb, Fh1, Cox6a2, Fmc1, Idh3g, Rgs5, H2bc13, Plpp7, Rpl3l, Gpi1, Ubac1, Casq1, Calm2, Gm12481, Bglap2, Mylk4, Irs1, H3f3a, Hjv,
Ndufa6, Uqcrc2, Tmem38a, Chchd10, Asb2, Pdha1, Ldb3, Pabpc4, Ghitm, Pgk1, Cav1, Ucp1, Slc2a4, Dgat2, Tmem182, Selenow, Mrpl30, Cisd1, Txlnb, Gpd1, Acadm, Drap1, Ndufv2, Nrep
